Galantamine-110 mg/kg in CMC-Rat-Heart-5d
Rattus norvegicus, Enrichr library DrugMatrix

Set type: genes differentially expressed in rat or human cells and tissues after a compound
Resource: https://ntp.niehs.nih.gov/drugmatrix/

Up-regulated or higher (299):
Abcc1, Abra, Acadm, Acadvl, Acly, Acox1, Acta2, Actn2, Acy1, Adamts1, Agpat2, Akt2, Alas1, Alpk3, Anapc2, Anxa1, Anxa2, Anxa5, Aoc3, Ap2m1, Apoe, Apoo, Arhgap21, Armcx3, Arrdc2,
Atf3, Atp1b1, Atp5mc2, Atp5mf, Atp5pb, Atp5po, Bhlhe41, Bnip1, Bola3, Bsg, Btg2, C17h6orf62-ps1, C1h11orf58, Calm2, Cav1, Ccdc80, Ccl2, Ccn2, Ccn3, Cd36, Cd63, Cdh13, Cdip1, Cdo1, Cdv3l1,
Cebpd, Cfl1, Cidea, Cisd3, Clic4, Clic5, Clu, Cnn1, Coa5, Col4a5, Col6a1, Cope, Cops4, Copz1, Coro7, Cox6a2, Cox7b, Cryab, Csrp1, Csrp3, Ctsd, Cxcl1, Cxcl11, Cyb561, Dab2ip,
Dcn, Ddx50, Degs1, Dek, Depp1, Derl1, Dgat2, Dhrs7c, Dsp, Dstn, Dync1li2, Ece1, Eci3, Ehd2, Eif4a1, Eif4ebp1, Eif5, Eif5b-ps1, Eln, Emc3, Enc1, Esam, F3, Fabp4, Fam111a,
Fam76a, Fasn, Fbxw5, Fgf9, Fgl2, Fh, Fhl1, Fkbp1a, Flna, Fmc1, Fth1, Furin, Fyco1, Gbe1, Gclm, Gfpt2, Git1, Gnb1, Gpihbp1, Gpx3, Habp4, Hadh, Hadhb, Herpud1, Hexa,
Hipk1, Hmgn3, Hnrnpk, Hspa8, Hspb7, Hspb8, Idh3g, Ifngr1, Ifrd1, Ilk, Itgb1, Itm2c, Jade1, Jam2, Jtb, Kcna5, Klc1, Klf9, Klhl41, Pnp, Lamp1, Lcp1, Ldhb, Lgals3, Lhfpl6,
Lmcd1, Lrg1, Lyve1, Mfn1, Mgp, Mrfap1, Mrpl18, Mtarc2, Mtus1, Mybpc3, Myh11, Myh9, Ndel1, Ndrg4, Ndufa10l1, Ndufb7, Nedd4, Nipsnap1, Nisch, Nit2, Npm1, Obscn, Ola1, Ostf1, P2rx5,
P4ha2, P4hb, Pcca, Pccb, Pck1, Pdk2, Pdk4, Pdlim1, Pdp1, Pecam1, Pecr, Per1, Pfkm, Phlda1, Pik3ip1, Plaat3, Plcg1, Plec, Plpp7, Pmpca, Pnpla2, Poglut3, Polr2f, Pparg, Ppp1cb,
Ppp1cc, Ppp2r1b, Ppp3ca, Prdx1, Prdx2, Prps1, Psma2, Psmb3, Psmd11, Ptcd3, Pts, Pttg1ip, Rack1, Ran, Rangrf, Rbm39, Resf1, Retsat, RGD1561181, Rheb, Rnf10, Rpl10, Rpl10a, Rpl32, Rpl39,
Rpl6, Rps15, Rps17, Rps19, Rps3a, Rps6, Rpsa, Rraga, RT1-DMb, S100a9, Sae1, Samm50, Scn1b, Scn7a, Selenow, Sema6b, Serping1, Sertad1, Sesn1, Sgcb, Slain2, Slc16a1, Slc25a3, Slc25a4, Slc2a4,
Slc4a3, Sln, Smim7, Smpd1, Snx33, Sod1, Sparc, Sparcl1, Spop, Spry1, Spsb1, Sptbn1, Srsf5, Stk10, Sulf2, Tagln, Tcp1, Tgoln2, Tie1, Timp2, Tle5, Tln1, Tmed2, Tmem134, Tmem14c,
Tmem212, Tnfrsf12a, Tnip1, Tob2, Tpm1, Tpt1, Trak2, Trappc2, Tsc22d1, Tuba1b, Txnip, Ucp1, Ucp2, Use1, Uso1, Usp2, Vdac2, Vegfb, Vim, Vwf, Xirp1, Ybx1, Zfp36, Zfp36l2

Down-regulated or lower (301):
Marchf6 Pgm2 Mef2a Pgap6 Igfbp5 Nr0b2 Ubl3 Msl3 Ugp2 Mrpl42 Rpp14 Ibsp St3gal5 Pkp2 Hmga2 Mrps35 Pdk1 Cdkn1a Atp5mc3 Ttc1 G0s2 Esd Spink8 Acaa2 Atp5f1c
Mbd3 Sdhd Fzd5 LOC685548 Sod2 Ankmy2 Phb2 Bzw2 Hk1 Bckdk Serf2 Gpc1 Mrps9 Ndufv2 Pyroxd2 Hspe1 Dctn5 Mavs Stard7 Vegfa Mrpl16 Uqcrc2 Guk1 Ybx3 Tmem147
Glod5 Casq1 Lamtor2 Egln1 Hdac7 Chst10 Alas2 Akr1a1 Sdhb Acta1 Canx Btbd1 Araf C13h1orf115 Micos10 Lage3 Fundc1 Sert1 Tsc22d4 Banf1 Inpp5a Wsb2 Kmt5a Actr10 Ptpa
Sar1b Selenof Bag3 Grpel1 Ccng1 Pfdn5 Emc6 Ndufb11 Bmal1 Csde1 Mccc1 Ndufb8 Osbpl9 Ppp2ca Smap2 Clybl Cs Doc2g Sypl1 Bmpr1a Macrod1 Hhatl Fhl2 Son Cxxc5
Babam2 Pabir1 Cox10 Napa Efnb3 Acadl Sorbs1 Penk Glul Mrpl45 S100a16 Ckm Mcrip2 Pnrc2 Hprt1 Cox7a2l Cul3 Ndufs7 Tspan3 Thap3 Ppa1 Pxmp2 Pgk1 Psmc5 Mpnd
Kiaa1191 Dram2 Rhot1 Kmt2b Tmem126a Uqcc2 Acot13 Hibadh Ctdsp1 Fbh1 Tnni3 RGD1561117 Tacr1 Mterf4 Pnrc1 Cox14 Id3 Qki Sdf4 Schip1 Tardbp Dynll1 Fblim1 Col5a1 Prph
Mrpl15 Cd74 Ube2g2 Aldh6a1 Pcmtd2 LOC690109 Rbbp7 Mrps23 Cavin3 Mrps16 Dlc1 Immt Otud4 Ptpn11 Snw1 Dlg1 Kcnt1 Ndufb5 Slc38a2 Nme2 Ndufa3 Ivd Tcf4 Arl2bp Mtx2
St3gal6 Mfn2 Lias Abhd18 Dhrs11 Mrpl41 Ccl6 Dusp7 Larp4b Rtl8a Cavin2 Ywhah Fam162a Lynx1 Tubb4b Pacc1 Myl3 Snapin Atp6v0b Sec61a2 Btf3 Rufy1 Popdc2 Exosc4 Sh2b1
Palm2akap2 Ube2b Hrc Ccdc141 Ltbp4 Ca14 Rere Hcfc1r1 Dnpep Sox18 Ddi2 Nlgn2 Atp5f1d Mpc1 Iqsec2 Tmcc2 Snrnp27 Vps51 Tagln2 Mrpl9 Mrpl21 Cdc5l Rrad Timm21 Wdr13
Pxmp4 Ipo13 Nnt Clpx Mrps12 Pde4dip Park7 Kcnj8 Nrbp1 Tmem204 Popdc1 Pmvk Sh3bgr Atp5mc1 Tppp3 Adora3 Afg3l2 Kgd4 Vcf1 Sorbs2 Ngdn Mrpl28 Klf4 Mdh1 Rnf114
Tigar Dyrk2 Gja1 Irx4 Cavin1 Pacsin2 Ccnd2 Htra3 Rps8 Fos Churc1 Uqcrh Rbpms2 Mgat3 Nexn Efr3a Tmem256 Prp2 Hspb6 Laptm4b Lman1 Bri3 Slc30a9 Ikzf5 Slc35f5
Pkdcc Psmb7 Cpt1b Cisd1 Bckdhb Mrps7 Hsbp1 Plpp3 Lzts2 Ldha Zfp36l1 Ap1s2 Tsen34 Mrps33 Stmp1 Chchd3 Atp2b1 Ddx6 Smad5 Nfib Mrpl30 Eif2s3 Tmem38a Alkbh3 Maf1
Ahdc1
